Organism: Homo sapiens
Source: Harmonizome dataset CMAP Signatures of Differentially Expressed Genes for Small Molecules
Set type: small molecule perturbation
Association: gene-small molecule associations by differential expression of gene following small molecule perturbation
Measurement: gene expression by microarray

Increased expression (96):
AASS, ADRA1A, AFDN, AQP1, ATXN3, AZGP1, BMP8A, BTF3P11, C8A, CALD1, CASP5, CCDC198, CCDC92, CEACAM1, CEACAM5, CHRNA4, CKM, CLDN3, CSHL1, CYP3A43, CYP4F11, EBF2, ERG28, FAM13C, FGFR2,
FHL1, FLJ11292, FOXA2, FOXL1, GABBR2, GRIK2, GRK4, GRM1, GSTA3, H2AC14, H2BC15, HAMP, HLA-DOA, HOXB3, HPR, IL1R1, IL1RAPL2, IL1RN, KCND3, KCNE2, KCNJ1, KLHL22, KRT81, KSR1, LBX1,
LMF1, ME3, MNMIP1, MRAS, MRPS18C, MYO6, NAG18, NLGN1, NRG1, PADI4, PAX8, PBOV1, PCDHB17P, PDX1, PICALM, PIGO, PIP, PLCH1, PMP2, PPP1R1A, PPP1R2C, PRB1, PTGER3, RAPGEFL1, RBPMS,
RGS6, SCN11A, SGCD, SLC6A9, SLC7A8, SLCO2A1, SMR3B, SPAG8, SPRR1A, SPTLC3, SSX1, ST8SIA3, STATH, TAL1, TJP3, TMEM212, TRIO, ZNF415, ZNF44, ZNF440, ZNF471

Decreased expression (100):
F13A1, USP5, STBD1, FKBP9, ZNF16, DENND5B, SCN10A, ACADSB, NCS1, PRICKLE3, ZNF155, SLC25A23, ZBTB25, ZNF528, TRIM25, EFNA4, GNL1, HOXC8, TNFRSF12A, PIM1, DGKG, PGGHG, KATNBL1, LTBP3, ZNF225,
TRPS1, ZNF34, GID4, GRAMD1B, MICOS10P1, PADI2, ZNF492, TRMU, ZKSCAN3, DCAF13, PORCN, CLDN15, OLAH, SH2D4A, OLR1, RAB3A, SGMS1, NFE2L3, TSC22D4, HAAO, SYCP2, SCG5, TPM3, PLD3, TMEM242,
AGPAT3, H2BC9, GK3, RHBDD3, UPB1, EFNA3, INF2, LZTS3, SERINC5, STAG3L4, CCDC57, KIAA0319L, INCENP, CRELD1, CNNM1, DKK2, LRP5, IGFBP2, DYNC2H1, PGAP1, PRDM1, ALKBH4, TM7SF3, MAGEH1, CCDC9,
CES3, ACTR8, COLQ, ZNF177, BOLA1, TMEM53, PPP4R3B, BTBD8, EGR3, NUDT18, RNF122, NR1H3, ARHGEF3, SPAG1, ANKRD13C-DT, ZNF215, ENTPD7, RHBDF1, CLCN5, STEEP1, ARG1, LTB, CD37, CD300C, UNC13B

Gene list: pyrithyldione-2740
